# Ndel1 KD mouse GSE35366 sample 1639

Organism: Mus musculus
Source: Enrichr library Gene Perturbations from GEO
Set type: genes differentially expressed after knockdown, knockout, mutation or overexpression of the named gene
Resource: http://www.ncbi.nlm.nih.gov/geo/

Up-regulated or higher (238):
0710001D07Rik, 1500032P08Rik, 1600012P17Rik, 1700023H06Rik, 1810021B22Rik, 2310058N22Rik, 2900005I04Rik, 2900012M01Rik, 2900046F13Rik, 2900052N01Rik, 4833414E09Rik, 4930447C04Rik, 4930527J03Rik, 4930572G02Rik, 4933413J09Rik, 5031426D15Rik, 5330406M23Rik, 5330411O13Rik, 5430417C01RIK, 5730409N24Rik, 5730480H06Rik, 5830407F19Rik, 5830462P14Rik, 6030422H21Rik, 6330415B21Rik,
8430408J09Rik, 8430437O03Rik, 9030425L15Rik, 9430011C21Rik, 9430012M22Rik, 9430069I07Rik, 9530057J20Rik, 9630010G10Rik, 9930031P18Rik, A030005K14Rik, A130004G11Rik, A230058F20Rik, A430061O12Rik, A430108E01RIK, A530079E22Rik, A930007I19Rik, A930035E12RIK, AA409368, AA409587, Abhd3, Abi3bp, Adat2, Adh6a, AI120166, AI314604,
AI413759, AI448984, AI835735, Akr1e1, AL023008, Aldh1a1, Alpl, Apobec1, Apol6, Aqp2, AU015791, AU021025, AU041474, AY512938, B230220N19Rik, Bbs1, BC048546, BC100451, C77949, C85445, C920006O11Rik, Camk2n1, Capzb, Catspere2, Ccnd2,
Ccr6, Cd6, Cd72, Cdc45, Cdiptos, Chdh, Cilp2, Ctrb1, Cuedc1, Cxcl13, Cyp2c38, Cyp4a14, D130062J21Rik, D14Ertd725e, D16Ertd780e, Depp1, Dgkb, Dlx3, Dlx4os, Dlx6os2, Doc2g, Dusp5, E430010N07Rik, Eaf2, Echdc3,
Egr1, Egr2, Elmo2, Epb41l1, Epb41l4a, Erdr1x, Fam170b, Fam209, Fkbp6, Fn3krp, Fos, Fst, Fxyd2, Gdpd3, Ggn, Galt, Ghrhr, Glo1, Gm1070, GM19270, Gm19313, Gm2590, Golm2, Gpihbp1, Gprc5b,
H2-Eb2, Hdhd5, Hmgn2-ps1, Homer1, Hopx, Hp1bp3, Hvcn1, Ifit3, Itgb7, Kcne4, Kcnh1, Klhl14, Krt76, Krt81, Krtap3-1, Krtap5-1, Lce1i, Lce3b, Leng8, Lim2, Lmx1a, LOC100503244, LOC548102, LOC552902, LOC553089,
LOC553096, Lsm11, Mal, Map3k11, Mark1, Mid1, Mpo, Mt1, Mt2, Mybpc3, Nat8, Ncapd2, Nccrp1, Ndufb11b, Nfkb2, Npc1, Nsg2, Nutm1, Paip1, Pcdhb3, Penk, Pfn1, Phf19, Pi4kb, Pigo,
Pla2g4e, Plekhf1, Pnlip, Pnpla6, Pold2, Ppp1r16b, Ppp1r27, Prodh, Prss56, Pvalb, Rbm45, Rnf207, Saa3, Sack1d, Scd1, Schip1, Scn1b, Scn4b, Scnn1a, Sdc4, Serpina3n, Setd3, Sfxn1, Sh2d2a, Sh2d5,
Shisa4, Sirpb1a, Slc22a2, Slc25a31, Slc2a4, Slco1a4, Smim3, Snapc1, Snx33, Sohlh2, Sowahb, Sox2ot, Spock1, Src, Sult1a1, Tex19.2, Them6, Thg1l, Tm6sf2, Tmem171, Tmem63a, Tmem82, Tmem87a, Tmprss5, Tnni1,
Tnr, Trank1, Treml6, Tspan15, Tssk5, Ubiad1, Uqcr10, Vwf, Wnt1, Xaf1, Zfp33b, Zfp940, Zscan29

Down-regulated or lower (362):
1200015M12Rik, 2010315B03Rik, 2210418O10Rik, 2310047K21Rik, 2810002D19Rik, 2810032G03Rik, 2810049E08Rik, 2900097C17RIK, 3110027N22Rik, 3110070M22Rik, 3930401B19Rik, 4833420G17Rik, 4930570G19Rik, 4930578G10Rik, 4932441J04Rik, 4933424G06Rik, 5730407M17Rik, 5830408B19Rik, 6720407P12Rik, 9130022E09, 9330109K16Rik, 9330184L24Rik, A030001D20Rik, A130040M12Rik, A430103D13Rik,
Abcb10, Abcc9, Ablim3, Acbd7, Adamts1, AI506816, AI597479, AI605517, Aif1, Akip1, Aldh1a2, Aldh1a7, Aldh1b1, Aldh3b2, Ankdd1b, Ankrd29, Antxr2, Anxa1, Anxa3, Arhgap26, Arsk, Arv1, Atm, Atp4a, Atp7a,
AU041480, B230117O15Rik, B3galt1, Bach2, BC005561, Bcl6b, Bco2, Bid, Blvrb, Brip1os, C030014I23Rik, C730026J16, Ca8, Calhm5, Calml4, Camk4, Capn3, Cavin2, Ccdc59, Ccl21a, Ccl28, Ccnb2, Ccr1, Ccr5, Cd24a,
Cd276, Cd59a, Cd83, Cdh1, Cdh15, Cdk1, Cdk5rap1, Cdkl1, Cela1, Cep250, Cep290, Chl1, Chrna5, Chst7, Cmbl, Cnmd, Cntn4, Cntn6, Coch, Col13a1, Cpa2, Cpxm1, Crabp2, Creg2, Crlf2,
Cthrc1, Ctse, Cttnbp2, Ctxn3, Cxcl14, Cyb5d2, Cyct, D5Buc30e, Dctn5, Dcx, Decr1, Dguok, Dhcr7, Dhrs3, Dpagt1, Dpysl3, E430024C06RIK, Ecrg4, Efhd1, Efhd2, Emp3, Enkur, Nbl1, Eps8, Esco1,
Fabp7, Fam111a, Fam81a, Fgg, Fkbp10, Fkbpl, Folr1, Foxc1, Foxc2, Fyb1, Gbp2, Gbp7, Ggta1, Gm11266, Gm17748, Gm17750, Gm19345, Gm2192, Gm21953, Gm3556, Gm3579, Gm3892, Gm3893, Gm5141, Gm6756,
Gm8096, Gpx8, Gstm2, Haus2, Haus7, Hba-a2, Hbb-b2, Hexd, Hspb8, Hyi, Icam2, Ift70a1, Impact, Islr, Itgbl1, Ivd, Kantr, Kbtbd11, Kcne5, Kcnh5, Kcnj13, Kdm1b, Klf2, Klhl42, Krt12,
L3hypdh, Lars2, Leng1, Limd1, Lmcd1, LOC100040601, LOC100505161, LOC102640479, Lpcat2, Lrig2, Lsm2, Lsm8, Ltc4s, Lum, Ly86, Lypd2, Lypd6b, Lztfl1, Magef1, Mamdc2, Map10, Mapre1, Max, Mcm8, Mdrl,
Met, Mettl23, Mex3d, Mgp, Miso1, Mki67, Mkx, Mlh1, Atr, Mpeg1, Mrc1, Msh6, Mthfsl, Mtm1, Myl2, Myl9, Myo7a, Napepld, Ndel1, Net1, Neurl1b, Ninl, Nlrx1, Npas2, Npm3-ps1,
Npy2r, Ear2, Ntf3, Ogn, Olfml3, Id3, Mia, Otub1, Oxsr1, P2ry13, Pafah1b3, Pak6, Pald1, Parp16, Pcdhb10, Pcdhb12, Pcdhb9, Pelo, Pglyrp1, Phgdh, Pir, Pla2g4b, Pnpt1, Polg2, Polr1e,
Polr3gl, Ppic, Ppp1r14c, Prkg1, Prnd, Proca1, Ptgr1, Pttg1, Pxylp1, Pygl, Rac3, Rbm48, Rbp1, Rerg, Rgs13, Rhoj, Riok3, Rlbp1, Rnaseh1, Rnd1, Rpl31, Rps6, Rsl1, Rtkn2, Rwdd3,
S100a6, Samd14, Sash3, Scn2b, Serping1, Sertad4b, Sfxn4, Sgo2a, Spp1, Shisa6, Siglech, Sirt1, Slc13a4, Slc14a1, Slc17a5, Slc26a4, Slc39a8, Slc47a1, Smim45, Smim48, Smpdl3b, Sncaip, Sox18, Spag8, Spata31f1b,
Spata6l, Spmip6, Sult2b1, Syce2, Synm, Syt4, Taco1os, Taf15, Tbxas1, Tfpi, Thbd, Tie1, Tlr1, Tmem100, Tmem106c, Tmem212, Tmem254, Tmem267, Tmem74b, Lcp1, Tpbg, Trpc5, Tstd2, Uaca, Ube2c,
Ube2t, Wfdc18, Wsb1, Xlr3b, Xlr4b, Ywhaz, Zbtb12, Zcchc10, Zcchc3, Zdhhc14, Zfp1006, Zfp110, Zfp119a, Zfp119b, Zfp229, Zfp354b, Zfp386, Zfp40, Zfp423, Zfp429, Zfp449, Zfp458, Zfp708, Zfp712, Zfp729a,
Zfp759, Zfp781b, Zfp85, Zfp869, Zfp874a, Zfp930, Zfp935, Zfp945, Zfp949, Zfp958, Zfp979, Zfyve16

Study: GSE35366
